Organism: Homo sapiens
Source: Harmonizome dataset LINCS L1000 CMAP Signatures of Differentially Expressed Genes for Small Molecules
Set type: small molecule perturbation
Association: gene-small molecule associations by differential expression of gene following small molecule perturbation
Measurement: gene expression by L1000 assay

Increased expression (46):
1060P11.3, ADORA2B, AHNAK, AKR1B10, AKR1C1, ALDH3A1, ARG2, BASP1, BTG2, CHST2, CSRP2, CXCL8, DUSP4, DUSP5, FOSL1, FSD1, FTH1, GCLC, GCLM, HLA-DQA1, HMOX1, HSPA1A, KRT17, KRT19, LY75,
ME1, MMP7, MTCL1, PLAC8, PRKAR2B, RAP1GAP, RCN1, RGS2, S100A8, S100A9, SERTAD2, SLC16A3, SLC2A1, SLC7A11, SLPI, SRGN, TIPARP, TMEM45A, TRIM16, TSKU, TXNRD1

Decreased expression (39):
ADH1B, AGR2, ALDOB, CA2, CCNF, CPA3, CPE, EDNRB, ENPP2, EVL, FGF13, FHL1, GREM1, GSN, GSTZ1, IFIT1, IFITM1, ISG15, LAGE3, MAF, MARCKSL1, MFAP5, MT1E, MYBPC1, NAT1,
NFIB, OSR2, PDLIM3, PLK2, PTGIS, PXDN, RGS5, RPL37A, SPINK1, SPON1, TFF1, THBS1, THBS2, TPBG

Gene set: BRD-K51377689_-666_MCF7_6.0_h_10.0_um
